Set: CPC009 HEPG2 6H-BRD-K42499654-10.0
Species: Homo sapiens
Database: Enrichr library LINCS L1000 Chem Pert
Set type: genes differentially expressed after treatment with a drug or compound
Resource: https://clue.io/

Up-regulated or higher (89):
- AAGAB (alpha and gamma adaptin binding protein)
- ADAM10 (ADAM metallopeptidase domain 10)
- ADCY9 (adenylate cyclase 9)
- AKR1B1 (aldo-keto reductase family 1 member B)
- ALDH3A1 (aldehyde dehydrogenase 3 family member A1)
- ALDH9A1 (aldehyde dehydrogenase 9 family member A1)
- ALDOA (aldolase, fructose-bisphosphate A)
- ALDOB (aldolase, fructose-bisphosphate B)
- ALOX5AP (arachidonate 5-lipoxygenase activating protein)
- AMZ2 (archaelysin family metallopeptidase 2)
- ANKRD12 (ankyrin repeat domain 12)
- APOE (apolipoprotein E)
- ARAP2 (ArfGAP with RhoGAP domain, ankyrin repeat and PH domain 2)
- ARHGAP12 (Rho GTPase activating protein 12)
- ARHGAP28 (Rho GTPase activating protein 28)
- ASB4 (ankyrin repeat and SOCS box containing 4)
- ASXL2 (ASXL transcriptional regulator 2)
- ATP8B2 (ATPase phospholipid transporting 8B2)
- BCAT2 (branched chain amino acid transaminase 2)
- BCKDHB (branched chain keto acid dehydrogenase E1 subunit beta)
- BNC2 (basonuclin zinc finger protein 2)
- C11ORF48
- C6orf120 (chromosome 6 open reading frame 120)
- CAPZA2 (capping actin protein of muscle Z-line subunit alpha 2)
- CD40 (CD40 molecule)
- CD81 (CD81 molecule)
- CD86 (CD86 molecule)
- CD8A (CD8 subunit alpha)
- CDHR1 (cadherin related family member 1)
- CELF2 (CUGBP Elav-like family member 2)
- CHD3 (chromodomain helicase DNA binding protein 3)
- CLEC1B (C-type lectin domain family 1 member B)
- CLN3 (CLN3 lysosomal/endosomal transmembrane protein, battenin)
- CNOT3 (CCR4-NOT transcription complex subunit 3)
- CNOT8 (CCR4-NOT transcription complex subunit 8)
- COLGALT2 (collagen beta(1-O)galactosyltransferase 2)
- DICER1 (dicer 1, ribonuclease III)
- DSP (desmoplakin)
- ECE2 (endothelin converting enzyme 2)
- ELK4 (ETS transcription factor ELK4)
- EP300 (EP300 lysine acetyltransferase)
- EPS15 (epidermal growth factor receptor pathway substrate 15)
- EPS8L1 (EPS8 signaling adaptor L1)
- ERLIN1 (ER lipid raft associated 1)
- HADHA (hydroxyacyl-CoA dehydrogenase trifunctional multienzyme complex subunit alpha)
- HEBP1 (heme binding protein 1)
- HINT1 (histidine triad nucleotide binding protein 1)
- HLTF (helicase like transcription factor)
- HSP90B1 (heat shock protein 90 beta family member 1)
- IFI44L (interferon induced protein 44 like)
- IFT81 (intraflagellar transport 81)
- IL16 (interleukin 16)
- ITGA1 (integrin subunit alpha 1)
- ITSN1 (intersectin 1)
- LAMB4 (laminin subunit beta 4)
- LMX1B (LIM homeobox transcription factor 1 beta)
- LOXL1 (lysyl oxidase like 1)
- MAGOHB (mago homolog B, exon junction complex subunit)
- MBNL2 (muscleblind like splicing regulator 2)
- MELK (maternal embryonic leucine zipper kinase)
- MMP1 (matrix metallopeptidase 1)
- MTMR8 (myotubularin related protein 8)
- NEMP1 (nuclear envelope integral membrane protein 1)
- NOL3 (nucleolar protein 3)
- NRG1 (neuregulin 1)
- OGT (O-linked N-acetylglucosamine (GlcNAc) transferase)
- OPRM1 (opioid receptor mu 1)
- PAPPA2 (pappalysin 2)
- PARD3 (par-3 family cell polarity regulator)
- PDK3 (pyruvate dehydrogenase kinase 3)
- PHGDH (phosphoglycerate dehydrogenase)
- PITPNM1 (phosphatidylinositol transfer protein membrane associated 1)
- PPCDC (phosphopantothenoylcysteine decarboxylase)
- PPFIBP2 (PPFIB scaffold protein 2)
- PPIA (peptidylprolyl isomerase A)
- PTK2B (protein tyrosine kinase 2 beta)
- RAB27A (RAB27A, member RAS oncogene family)
- RFX1 (regulatory factor X1)
- RREB1 (ras responsive element binding protein 1)
- SH3BP5 (SH3 domain binding protein 5)
- SLC26A1 (solute carrier family 26 member 1)
- SPPL2B (signal peptide peptidase like 2B)
- SQLE (squalene epoxidase)
- SRC (SRC proto-oncogene, non-receptor tyrosine kinase)
- SYNGR3 (synaptogyrin 3)
- TBC1D31 (TBC1 domain family member 31)
- TMT1A (thiol methyltransferase 1A)
- TNK2 (tyrosine kinase non receptor 2)
- USP14 (ubiquitin specific peptidase 14)

Down-regulated or lower (45):
CYB5B, ZNF148, CDK5RAP3, RETREG2, ITCH, ADAMTS8, BBIP1, CD7, PLSCR1, EHD1, TCF3, REEP4, XK, HNRNPL, ABHD5, CD164, TAF6, ABHD2, CACNB1, PIK3C2B, AAK1, PSMA7, DNTTIP2, CCNC, AQP1,
FAM234B, ERG, CSNK2A1, B4GALT1, IGFBP1, ATP5PO, DOCK9, FUBP1, COMMD8, LHFPL6, ARTN, GHITM, EIF4B, ASMT, ADAR, DPT, FMO2, NPEPL1, ATP2B1, DHRS12
